Organism: Homo sapiens
Source: Enrichr library LINCS L1000 Chem Pert
Set type: genes differentially expressed after treatment with a drug or compound
Resource: https://clue.io/

Up-regulated or higher (152):
AASS ABCA1 ABCF2 ACAA2 ACSBG1 ACTG1 ADCYAP1 ADRA1A AHSA1 AIMP2 AKT3 ALDOB AMZ2 ANKRA2 ANKRD12 APBB2 APEH APOB APOE ARAP2 ARHGAP28 ARHGEF3 ARIH2 ASB9 ASMTL
ASMTL-AS1 ATXN10 AURKA B3GALT1 BAHCC1 BAP1 BCKDK BCL10 BEST2 BNC2 BRINP2 C11ORF48 C6orf47 CANT1 CAPZA2 CAST CCDC106 CCKAR CCL17 CCL19 CCND2 CCR3 CCR9 CD40 CD81
CD93 CDC40 CDHR1 CDV3 CEBPD CENPI CENPM CEP97 CFH CGGBP1 CHN2 CLEC4M CLN3 CLN8 COCH COL1A1 CPNE6 CRBN CREB1 CYLD DAP DCAF6 DDX18 DICER1 DMAC2L
DMP1 DNAJC9 DR1 DSP ELK4 EP300 EPN2 ERAP1 ERGIC3 ERLIN1 ESR1 F13B FAM149B1 FBLN1 GAS2 GCAT GJB5 GMPPA GNAS GNRHR GULP1 GYS1 HDC HEBP1 HEMK1
HERC6 HGF HLF HLTF HSPG2 HUS1 IL16 ILK INTS3 INVS ITGA2B KCNJ12 KLHL21 LAMC3 LOXL1 LPAL2 LYRM1 MAP2K4 MBNL2 MEST MVB12B NR0B1 NR0B2 ODR4 P4HA2
PCCB PMAIP1 PMM2 POLD4 POLR1HASP PRR5 PTK2B RNF34 RNH1 SH3BP5 SMC1A SNHG20 STAMBP SYNGR3 SZRD1 TAF1A TANC2 TFDP2 TMEM258 TMEM267 USP14 VAV3 XPNPEP2 ZNF839 ZNF93
ZZEF1 ZZZ3

Down-regulated or lower (91):
FAM120A, TDRD3, EPAS1, EPOR, CACNA1I, GRIK1, CCL5, ARHGAP33, NRTN, CD164, NOS3, CHRD, SLC22A17, ZSCAN18, DZIP1, ZSCAN2, ZNF783, ZNHIT2, ZXDC, ABCD3, ZSWIM1, TAF6, DNPH1, LHFPL6, ENTREP3,
ZNF79, EN1, ZXDB, HFE, KCND2, ZSCAN5A, BBIP1, PCM1, ACTL7A, ICOS, ESD, ATP5MJ, CHKA, SUGCT, CREBBP, KLHL22, CALU, GTF2E2, GINS3, NRG1, EHMT1, PPP2R5D, GABBR2, DPT, ADAMTS7,
ZNHIT6, PPID, ERLIN1, NUP133, ATP6V0E1, POLG2, NRSN2, ZWILCH, DPY19L2P2, BTF3P11, ZNF10, KDR, CDK16, MTCL1, CXCR5, IGFBP1, CTRL, IL1R1, CTTN, COPS7B, PLCB3, ADD3, CHRNA3, AOX1, ANAPC5,
LMF2, AURKA, SMYD3, ADCY1, ALPL, SPAG7, CLEC5A, ARHGAP35, ATP6V0A2, COPS8, ARSD, KIFBP, ZWINT, ZNHIT3, DPYS, EBP

Set: CPC007 HT29 24H-BRD-K39345836-10.0
